Gene list: N384546 Papillary Mir-145-5P Akt3 GSE124841 1
Species: Homo sapiens
Database: Enrichr library RNAseq Automatic GEO Signatures Human
Study: GSE124841
Set type: genes differentially expressed between conditions of a GEO RNA-seq study

Up-regulated or higher (250):
ABHD3, ABLIM1, AC003989.4, AC006116.27, AC008280.1, AC009022.1, AC023283.1, AC127070.1, ACVR2B, AKAP19, AL022397.1, AL589743.1, AL592183.1, ALCAM, ALDH5A1, ANKRA2, ANKRD13A, ANKRD28, ANXA3, AP000350.6, APBB2, APH1B, ARG2, ARHGAP29, ARL17A,
ATP6V1C1, BACH1, BEND7, BNIP3P30, C1orf21, C2CD4C, C9orf72, CACNA1D, CAV1, CAV2, CCDC60, CDKL2, CDRT15, CEP295, CHMP2B, CLIC5, CMYA5, CNTN6, COLGALT2, CPLANE1, CSNK1A1P1, CTA-276O3.4, CTD-2331H12.8, CTNNAL1, CTTNBP2,
DAPK2, DCDC2, DUSP13B, DUXB, EIF3CL, ELOVL7, ENPP7P2, EPB41L4A, EPG5, ERMP1, ESRP2, ETAA1, EXOC6B, EXPH5, EYA4, FAM135A, FBXO32, FBXO7, FERP1, FLCN, FLG, FN3KRP, FNIP2, FOXD4L4, FOXRED2,
FSIP2, GATD3, GLB1L2, GLMP, GNAS, GPAT2, GPHN, GPLD1, GRAMD1C, GRAMD2B, GSG1, GTF2IP4, GXYLT1P4, HADH, HCG22, HECTD2, HIBCH, HOPX, HRNR, HSD17B14, HSPA12A, IQUB, IRS2, IRX2-DT, JADE1,
JPH1, JUP, KIF20B, KLHL24, KRT19P2, LAMA1, LIG1, LRIT3, LRRC37A2, MAL2, MANBA, MASTL, MCOLN3, MLPH, MRPS30, MRPS35P3, MRPS6, MSH2, MT-ND2, MT-ND4, MT-ND5, MTCO1P12, MTERF2, MTMR7, MUC15,
MUC20, MYLIP, MYO5B, MYO5BP2, NBPF11, NBPF26, NCR3LG1, NPIPP1, NPM1P30, NPNT, NR3C2, NSFP1, OCLN, OLFM5P, OR13I1P, OR4F21, OR5C1, ORC3, OSBP2, PARP6, PAWR, PAXBP1, PCMTD2, PDSS1, PEG10,
PGRMC2, PHYH, PI4KAP1, PKD1P5, PLS1, PNMA6A, PPP1R3E, PPP1R9A, PREPL, PROSER2, PRUNE2, PSMA2P2, PTCH1, PTPN3, PXDC1, QSER1, REEP5, RFTN1, RHOBTB3, RNPC3, RP1-274L7.4, RP11-1035H13.3, RP11-1113L8.6, RP11-111F5.5, RP11-111F5.6,
RP11-114M5.1, RP11-1415C14.3, RP11-170L3.4, RP11-18B3.3, RP11-364B6.2, RP11-384L8.2, RP11-430H12.2, RP11-45M22.4, RP11-47I22.4, RP11-500M8.7, RP11-56H7.2, RP11-578F21.6, RP11-648L3.1, RRAGD, RSAD2, SATB1, SCCPDH, SH3GL1P2, SH3YL1, SHC2, SLC16A12, SLC19A2, SLC2A14, SLC2A3P2, SLC35E2A,
SLC37A1, SLC37A4, SLC39A8, SLC5A3, SLC6A13, SLC7A5P2, SLCO4C1, SMG1P1, SNRPGP4, SOX6, STOX1, STX11, SUGT1P2, SYT14, TBC1D3E, TBC1D3I, TDRD9, TESK2, THSD4, TLCD5, TMEM144, TMEM45B, TMEM65, TMPRSS11A, TMPRSS13,
TMTC2, TNNI1, TRIB1, TRIM63, TSC1, TTC8, UBA52P8, UCP2, VARS2, WASH7P, WDR19, WNT7A, XIRP1, ZNF209P, ZNF43, ZNF474, ZNF486, ZNF493, ZNF514, ZNF676, ZNF90, ZNF91, ZNF93, ZNG1E, ZYG11B

Down-regulated or lower (250):
CLEC10A, SHISA4, HNRNPA3P7, HMGB3, ADGRA2, RP1-130H16.18, CCDC89, SWI5, RIPOR2, GFPT2, TGFB3, TTYH3, RP11-1016B18.1, PLEKHG2, CAPN6, KRT27, TMED7-TICAM2, NME4, FCGR2C, ARHGAP22, ADAMTS2, CH507-9B2.9, NAPSB, B4GALT2, GRK5,
UBASH3B, TMEM273, CALHM2, ARPC4-TTLL3, EPHB4, HSPA6, PLPPR4, DNAH11, ZNF467, ZNF648, BOK, RP11-727A23.1, NLRP1, EXOC3L2, NES, CCDC88B, AC069368.3, FADS2, EMILIN1, SELENOM, GAS7, SIGLEC14, AC013264.1, LSP1, EPB41L3,
PLEKHO2, FGF11, GTF2IRD2P1, TNFRSF14, DCLK1, ABCA7, PGGHG, HSPA7, SMOC2, MEOX1, CCL5, LGR6, C19orf81, NBEA, OSBPL10, TEKT4P2, NKD1, ZNF469, B3GNT9, CEBPG, CCL4, FSCN2, CD200R1, ITGA4, MS4A6A,
CCDC88C, RASSF2, CP, HCLS1, RP11-1021N1.1, MICAL1, IFFO2, CELF2, PIK3R5, LUM, TEKT4, OLFML2B, PREX1, SLC39A7, MOB3A, NEK6, ETS1, GCK, MYO1F, MPP3, IGFBP3, MPEG1, SFRP4, NFAM1, FUT7,
SNX29, PIK3AP1, GPHA2, CNR1, BRICD5, AC018638.1, DTHD1, IGF1, SELL, PTPRT, HLA-DOB, SLC4A10, STAB1, HOXB2, FBF1, ST8SIA2, DGKA, OLFML3, ZSCAN31, LYSMD2, NCF4, ITM2C, ITGB3, MAP1B, COL6A2,
FKBP10, MCOLN2, GSTM1, ANKRD44, VAV1, LTB4R, PM20D1, RP11-872D17.8, IL16, SRMS, ADAMTS3, ADA2, PEBP4, TNF, ADAM1A, DYNLT4, LTC4S, CMKLR1, COL14A1, FNDC1, NNMT, SCARF2, ADRA2A, TYMP, LTB,
DEF6, VAV3, H2AC21, GIMAP1-GIMAP5, CRACR2A, CARD11, KIF2C, MGP, ANKDD1A, ARHGEF25, SNX20, HHIPL2, CCDC80, VSIR, USH1C, S100A9, FCGR2B, SHISA6, IFITM3, PARVG, A4GALT, ZDHHC9, CROCCP2, TRABD2B, EMX1,
RP5-874C20.7, ADAM8, BTBD19, PRKCB, FOLR2, TLR6, CCR5, SYNE3, ARHGAP45, RPL7AP15, VWA7, TUBBP1, RP5-837J1.1, ATF7IP2, NTN3, SPDYE2, CHRNA4, INPP5D, MMP19, SEMA5A, CD248, RP11-29H23.6, CLECL1, VCAM1, SERPINA3,
PAG1, CEBPA, CD163L1, SH3RF3, HDC, CTSZ, PLTP, CD1C, DNAH9, SSC5D, SLC8A1, SLC26A10P, GRAPL, PDIA4, RP11-307N16.6, GMPPB, SLC26A3, GHDC, MSX1, CCL3L3, SFRP2, CIMAP1B, GEM, ATP5MC2P3, CCR6,
SYNC, RP11-96C23.11, TRPV4, NHS, AC009299.4, HDAC9, LHFPL6, CIDEB, DBN1, F13A1, PGM1, RP11-241F15.10, EFHD2, PHLDA1, SDK2, LFNG, FHAD1, PCOLCE, AC254952.1, SERPINF2, MYL4, NOTCH1, SCX, CD163, ARSA
